Terfenadine_NCI-H1573
Homo sapiens, Harmonizome dataset Tahoe Therapeutics Tahoe 100M Perturbation Atlas

Terfenadine perturbation in NCI-H1573 cell line (Tahoe Therapeutics)

Set type: drug perturbation
Association: gene-drug perturbation associations by differential expression of gene following drug perturbation
Measurement: gene expression by RNA-seq

Increased expression (100):
EGFR NDRG1 ERO1A FTH1 SLTM GPRC5A CXCL8 PHLDA1 PITPNC1 CEMIP EGR1 MCTP1 ARIH1 FAM13A PABPC1 RPS12 SEMA3C GBE1 STC1 RNF213 CD55 EIF2AK2 ERRFI1 CEACAM5 MYO1E
MT2A HSP90AA1 ANKRD12 ATP11A IGFBP3 ELL2 NSUN6 CPE GRB10 KCNMA1 EFNA5 RPS2 ELF3 RPL35A TMEM45B CAV2 BNIP3L PYGL NR4A2 EXT1 EYA2 BACE2 RAD51B SLCO4A1 NR3C1
NR4A3 AREG HMGA1 RPL37A MCL1 AKAP9 RPS27 BIRC3 SLK MSN SIK3 TMTC2 CES1 RNASEH2A RAB7A SLC38A2 CYP24A1 P4HB RPS3 CD163L1 IMMP2L CITED2 STAT1 RABGEF1 RPS8
HDAC9 UBE2D3 DDIT4 EPAS1 BMP6 ZNF292 KMT2E GPATCH2L ANGPTL4 BLZF1 LAMA4 PDXDC1 PTPRD RPL37 ATF4 B2M MACC1 RALGAPA1 AP1G1 MX1 NFE2L1 FOSB CCSER1 RBPJ RPL17-C18orf32

Decreased expression (100):
- TXNRD1 (thioredoxin reductase 1)
- UBC (ubiquitin C)
- ASPH (aspartate beta-hydroxylase)
- AHNAK (AHNAK nucleoprotein)
- HSP90B1 (heat shock protein 90 beta family member 1)
- HSPA5 (heat shock protein family A (Hsp70) member 5)
- GAPDH (glyceraldehyde-3-phosphate dehydrogenase)
- TMSB10 (thymosin beta 10)
- H1-0 (H1.0 linker histone)
- LMO7 (LIM domain 7)
- SLC7A11 (solute carrier family 7 member 11)
- THSD4 (thrombospondin type 1 domain containing 4)
- HDLBP (high density lipoprotein binding protein)
- LOC112694756 (uncharaterized LOC112694756)
- RPS27A (ribosomal protein S27a)
- CANX (calnexin)
- CAV1 (caveolin 1)
- PPP6R3 (protein phosphatase 6 regulatory subunit 3)
- OGA (O-GlcNAcase)
- ENO1 (enolase 1)
- ZMYND8 (zinc finger MYND-type containing 8)
- AKR1C1 (aldo-keto reductase family 1 member C1)
- SDC4 (syndecan 4)
- OSMR (oncostatin M receptor)
- KDM3A (lysine demethylase 3A)
- PTPRM (protein tyrosine phosphatase receptor type M)
- ZC3H11A (zinc finger CCCH-type containing 11A)
- PTMA (prothymosin alpha)
- HNRNPA2B1 (heterogeneous nuclear ribonucleoprotein A2/B1)
- HNRNPU (heterogeneous nuclear ribonucleoprotein U)
- KRT18 (keratin 18)
- RAB10 (RAB10, member RAS oncogene family)
- MYOF (myoferlin)
- CTNNA1 (catenin alpha 1)
- MYL12A (myosin light chain 12A)
- BRWD1 (bromodomain and WD repeat domain containing 1)
- GSK3B (glycogen synthase kinase 3 beta)
- NFE2L2 (NFE2 like bZIP transcription factor 2)
- KRT8 (keratin 8)
- LDHA (lactate dehydrogenase A)
- KRT7 (keratin 7)
- LRP1B (LDL receptor related protein 1B)
- UBR5 (ubiquitin protein ligase E3 component n-recognin 5)
- BZW1 (basic leucine zipper and W2 domains 1)
- PPFIA1 (PPFI scaffold protein A1)
- PATJ (PATJ crumbs cell polarity complex component)
- ZFC3H1 (zinc finger C3H1-type containing)
- ZMYM2 (zinc finger MYM-type containing 2)
- DYNC1H1 (dynein cytoplasmic 1 heavy chain 1)
- SOD2 (superoxide dismutase 2)
- KANSL1 (KAT8 regulatory NSL complex subunit 1)
- CTTN (cortactin)
- NIPBL (NIPBL cohesin loading factor)
- RPS24 (ribosomal protein S24)
- ARFGEF2 (ARF guanine nucleotide exchange factor 2)
- PRRC2C (proline rich coiled-coil 2C)
- PTGS2 (prostaglandin-endoperoxide synthase 2)
- PLEC (plectin)
- SIPA1L2 (signal induced proliferation associated 1 like 2)
- S100A10 (S100 calcium binding protein A10)
- BRWD3 (bromodomain and WD repeat domain containing 3)
- CEACAM6 (CEA cell adhesion molecule 6)
- DDX17 (DEAD-box helicase 17)
- MYH9 (myosin heavy chain 9)
- SEPTIN10 (septin 10)
- CAMTA1 (calmodulin binding transcription activator 1)
- LANCL2 (LanC like glutathione S-transferase 2)
- DSCAM (DS cell adhesion molecule)
- VCL (vinculin)
- PDIA4 (protein disulfide isomerase family A member 4)
- TAOK1 (TAO kinase 1)
- ANKLE2 (ankyrin repeat and LEM domain containing 2)
- SPDYA (speedy/RINGO cell cycle regulator family member A)
- AGAP1 (ArfGAP with GTPase domain, ankyrin repeat and PH domain 1)
- SRGAP1 (SLIT-ROBO Rho GTPase activating protein 1)
- SCD (stearoyl-CoA desaturase)
- PJA2 (praja ring finger ubiquitin ligase 2)
- SHTN1 (shootin 1)
- RAB1A (RAB1A, member RAS oncogene family)
- ARHGAP32 (Rho GTPase activating protein 32)
- CTNND1 (catenin delta 1)
- NT5C2 (5'-nucleotidase, cytosolic II)
- ABCC1 (ATP binding cassette subfamily C member 1 (ABCC1 blood group))
- TNS3 (tensin 3)
- DLG1 (discs large MAGUK scaffold protein 1)
- RPL4 (ribosomal protein L4)
- DDX5 (DEAD-box helicase 5)
- BIRC6 (baculoviral IAP repeat containing 6)
- PGK1 (phosphoglycerate kinase 1)
- HNRNPH1 (heterogeneous nuclear ribonucleoprotein H1)
- IQGAP1 (IQ motif containing GTPase activating protein 1)
- ACIN1 (apoptotic chromatin condensation inducer 1)
- AP2B1 (adaptor related protein complex 2 subunit beta 1)
- SETD5 (SET domain containing 5)
- NCOA3 (nuclear receptor coactivator 3)
- SEMA4B (semaphorin 4B)
- ABCC2 (ATP binding cassette subfamily C member 2)
- CCND1 (cyclin D1)
- RAD21 (RAD21 cohesin complex component)
- ITGB1 (integrin subunit beta 1)
